Organism: Homo sapiens
Source: Harmonizome dataset CMAP Signatures of Differentially Expressed Genes for Small Molecules
Set type: small molecule perturbation
Association: gene-small molecule associations by differential expression of gene following small molecule perturbation
Measurement: gene expression by microarray

Increased expression (99):
RASGRP2, SLC12A3, ITGAM, SLC12A4, RPS11, FCGRT, S100A9, SF1, HTR3A, S100A8, RNASE1, PNOC, ZNF408, MFSD11, CACNG4, DDX27, GNA12, PIDD1, SRGN, OGG1, TRIM10, OR1F1, RRBP1, RHPN1-AS1, SCARB2,
DNAJC4, UPK1B, SMG5, ITGB7, IRF2BP1, NELL2, TFAP4, RPL37A, SFN, ACRV1, EIF4G3, HOXD9, GCDH, SPDEF, IDH3G, SLC8B1, TPT1, TNK1, WIPF2, ARHGAP35, ZC3H7B, BAIAP2, AMN, NUCB1, ADORA1,
PIGV, RPL27A, HTR1B, H4C11, ZNF75D, PALM, NOL12, PTK7, LDLRAP1, CA12, ZFTRAF1, MEF2D, CALM3, TGIF2, HTRA1, CEACAM6, CORO7, MUC5AC, CDHR2, SF3A2, FAM3A, MECP2, TMT1A, RHOT2, CBY1,
LILRB3, OPHN1, RPL38, NOP16, WASL, OPRPN, DOHH, HECTD3, GGA3, KIAA0930, ITSN1, GIT1, MEGF6, USF2, CALCR, GSTZ1, ATG4B, FCHO1, PHF1, S100A12, LAD1, ERN2, MAP1S, CCZ1

Decreased expression (100):
NDRG1, ZWILCH, DLGAP5, TUBA1A, DCPH1, SERPINB10, TMEM135, SLC25A40, CDK8, TMEM168, GCA, ZNF266, CTNNB1, QPRT, CDC37, VPS39, POLI, TMBIM4, RPE, VASP, HJURP, SMNDC1, DCTN4, DCK, THOC1,
PLEKHA2, COMMD8, SNRNP40, PAPSS1, RTL8C, WDR3, DROSHA, AZI2, NSF, XPC, DCTN6, GOLGA8B, CCDC25, MXI1, SH3YL1, CCNL2, CEPT1, EIF2S3, CHIC2, DPYSL2, PPP1CC, CASP8AP2, CDT1, HERC2, PARP8,
COMMD10, TMEM106B, NCAPG2, PSMB9, ABHD11, ZCCHC2, CYTIP, RGS13, GOLPH3L, RPAP3, ATG7, RAB5B, PSMC6, AIDA, CPOX, SEC24B, GDE1, TTC19, ANKHD1, PRPF39, GMCL1, ERMP1, TSLIG3A, PSAT1, HEATR3,
ZC3H4, VRK1, ADM, PNRC1, TRAPPC11, RAP1A, GLMN, RPRD1A, TARS2, NMD3, ACTR6, CISD1, WASF1, BMI1, VPS54, MRFAP1L1, CLDND1, SREK1, NFE2L2, DMTF1, RUVBL1, CD302, PPIP5K2, CRY1, PPP4C

Set: epivincamine-1783
